# Klf3 KO mouse GSE35592 sample 2674

Organism: Mus musculus
Source: Enrichr library Gene Perturbations from GEO
Set type: genes differentially expressed after knockdown, knockout, mutation or overexpression of the named gene
Resource: http://www.ncbi.nlm.nih.gov/geo/

Up-regulated or higher (320):
Zfp459, Tiaf2, Zfp1003, Dcn, 3830403N18Rik, Add2, Gm2026, Slc22a4, Paqr9, Zfp677, Mss51, Pgm1, Usp49, Crtap, Agpat4, Rpp40, Map2k2, Utp14a, Coq3, Zfp931, Tmem144, Dmtn, Zfp983, Cops7b, Fgd6,
Mc2r, Usp51, Snord15b, Gm5424, AW209491, Glipr2, Arhgef25, Phxr4, Epb42, Impdh2, Zfp268, Snord104, L1cam, Slc6a9, Chml, IL1F9, Etfbkmt, Gpr101, Ptrh2, Serpinb6a, Gm14305, Arl6, St8sia1, Atp10d, Myl7,
D230041D01Rik, Plek2, Atp2b4, Mrps35, Zfp946, Snora41, Sgcb, Inhca, Zfp934, Slc18b1, Rab30, Sun1, H3c7, Fdx2, Vstm5, Wfdc17, Tbc1d12, Lactb2, Sycp1, Homer1, Cenps, Ndufaf1, Daam1, Nid1, Phospho2,
Gm10778, Zfp825, Nectin2, Gpr150, Itgb3bp, Snord73b, Isg20, S100a6, Rbms1, Fcf1, Vasn, Gpsm2, Trappc3l, Ociad2, Dcbld1, Spata6, Tmsb10, Me1, Rsl1, Htr2b, Septin10, Ms4a6d, Or7d12-ps1, Pir, Mzt2,
Ddit3, Nat2, Nipal2, Cox8a, Krtap19-4, Eid3, Gm14430, Cenpp, Kdm5c, Fancl, Mycbp, Zfp820, S100a10, Etaa1, Arv1, Tlr1, Crip2, Hexd, Capg, Bbs4, H1f0, Ptk2, Nqo1, Apol8, Alas2,
Anxa4, Phlpp2, Mrm2, Crip1, Mir505, Ahnak, Mboat2, Ak4, Mgst3, Prdx4, B3galt2, Tceanc, Syt14, Mgll, Mettl21a, Sidt2, Rmrp, Snord38a, Sh2d1b2, Rhox6, E2f2, Rab3ip, Gm4724, Timcc, Cela1,
Slc7a3, Homer2, Gcsh, Acp5, Scd1, Rnu2-10, Map7d3, Prelid2, Mmp14, Mrpl46, Clec4e, Slc9a6, Rxra, Zfp975, Zfp971, Akr1c13, Zfp932, Zfp639, Slc25a38, Ptgr3, Slc38a5, Pip4k2c, Otud1, Zfp986, Chrac1,
Lilra6, Rnf128, Zfp982, Acyp2, Eola1, Arhgdig, Zfp81, Tigd2, Rragd, Slc9b2, Marchf8, Zfp280b, Cd59a, Ggh, Cdkn2c, Gm3604, Zfp488, Triap1, Snord3a, Gpn1, Snord35b, Pfkp, Ist1, Scarna17, Sbds,
Vps72, Tspo2, Ctdp1, Pkd2, Ano1, Slc66a3, Dpp7, Sfrp2, Sp4, Krtcap3, Bcl2l15, Sdr39u1, Vcf2, Slfn8, Trdmt1, Gm6653, Snora21, Cirsr, Tmt1a3, Ica1l, Aspn, Tbrg3, Ctnnal1, Zfp518b, Ccdc6,
Tspan15, Bbs12, Nrarp, D630004N19Rik, Timm22, Slc4a1, Zfp930, Gng3, Phlda1, Zfp119a, Fthl17f, Bnip1, Dpp4, Kdm6a, Fmr1os, Rmdn2, Svbp, 3930402G23Rik, Arl15, Plp2, Zfp750, Rgcc, Slc52a3, Cenpw, Tspan8,
Radx, Ddx41, Gm12888, Tmem47, Fmc1, Blvrb, Anxa2, Stard6, Tnfrsf14, Dffb, Snord42b, Trmt10c, Slc6a20a, Dcpp3, C1qtnf12, Snora65, Lmna, Rpp14, Gpr52, Haus7, Vamp7, Rmdn1, Zfp985, Nr1h5, Omd,
Mecp2, Tmeff1, Purg, Gm14326, Slc67a2, Ifi30, Fah, B3gnt3, Sowaha, Cecr2, Anxa5, Slc26a1, Gucd1, Hint1, Rps21, Pdia2, Rnf25, Fads1, Pbdc1, Fam169a, Snord118, Actrt2, Ifna2, Ecm2, Eif2s3x,
Mtx3, Xist, Cast, Klf8, H4c11, Kcnj13, Tstd2, Zfp948, Cap2, Alg14, Zdhhc2, Prss50, Or12j2, Zfp87, Mageb16-ps1, Taf4b, Deptor, Myo1d, Spdyaos, Tomm5

Down-regulated or lower (280):
Or4c125, Wap, Eif2s3y, Mir320, Amy1, Lrmda, Abcd2, Trem3, Alox15, Cd3d, Cd177, Defb34, Tspan2, Mcpt8, Cd63, Rbp4, Bche, Xlr3b, Mrgpra2a, Anxa3, H60b, Dhdh, Ttr, Itih4, Lyz2,
Igll1, Tmem98, Ppp2r5b, Or4c115, Tnfsf8, Serpina1e, Cldn1, Slc22a15, Siglece, Fabp1, Adh6-ps1, Stfa3, Cyp3a16, Foxb1, Nt5e, Plod1, Fam107b, Klk1b9, Mmd, Cd274, Teddm1b, Cpne2, Rac2, Trf, Plbd1,
Hbb-bh1, Sytl4, Arhgef6, Itga1, Mir335, Mgam, Castor2, Grcc10, Krt8, Mir328, Fga, Chil3, Mrc1, Hsd3b6, Ahsg, Tac2, Mid1, Arl6ip1, Chi3l1, Rnase2a, Klra17, Fmr1nb, Ddx3y, Gda, Mia2,
Lin28a, Gm5544, Elane, Csta3, Klk1b11, Fmo5, Mmrn1, Ppp1r1a, Mirlet7c-2, Trem1, Rnf113a1, Dhrs3, Slc31a2, Ccl3, Itga2, Ltf, Pglyrp1, Hp, Mgl2, Ambp, Mir532, Insyn2b, Or7h8, Lcn2, Erg,
Pah, Mirlet7f-2, Cyp2c23, P2ry12, Il15, Il1r2, Irf2bpl, Prg2, Dram1, Apoc1, Plg, Aoah, Tmem45a2, Gzmb, Hsd17b2, Plcg2, Snord14d, Vmn2r14, Ms4a3, Xlr4c, Orm1, 1700031F05Rik, Gpr35, Cybb, Cyct,
Prg3, 6330407A03Rik, Hoxc6, Pilrb2, Mirlet7b, Cd300lf, Kng1, Zfp579, Gria3, Aldh1a1, AI837181, Olfm4, Igkv4-55, Ly75, Zfp354b, Svs3b, Dgka, F630048H11Rik, Rgn, Spi1, Prkcb, Fcnb, Taar8b, Atp1b1, Ankrd22,
Tex29, Stag3, Cadm1, P2rx1, Slco4c1, Ear2, Lrrc9, Aass, Gm1971, Tas2r139, Apoa2, Alb, Lcp1, Thbs1, Mirlet7g, Arrdc3, Zfp804b, C1ra, Ugt8a, Gca, Serpina1a, Peds1, Id2, C3, Upk2,
Prss34, Foxb2, Iftap, Tas2r108, Adpgk, Inhba, Mpst, Akt1s1, Pcp4l1, Clec5a, Arl14epl, Afp, Bpnt1, Itih2, Itih3, Apoe, Alox5ap, Alox5, 1700029M20Rik, Tbx21, Arhgap28, Epx, Uba5, Ccdc68, Tcn2,
Dusp4, Ncf1, Zfp951, Hbb-y, Trim32, Abca13, Ngp, Apoh, Stfa2, Cst7, Aadac, Mmp8, H19, Sprr2a1, Rtl8c, Mir188, Sema6d, Ceacam10, Hdc, Sox15, Mest, Ptger2, Fgg, Sntb1, Parp8,
Gc, G530011O06Rik, AY512931, Apoa1, Ear10, Irak3, Trgv2, Tlr6, Uty, Or6z6, Ear12, Ctla2b, Kcnj14, Gm568, Fgb, Ttc39c, Mir181d, Cd93, Antxr2, Rgs2, Aldob, Trgv6, Or5b21, Mir484, Klhl6,
Tmem50b, Gbe1, Or10h1, Dgat2, Serpina6, Angptl3, Insm1, Mir483, Or5m11b, Gsta3, Fmnl2, Syne1, Krtap4-1, Camp, Pzp2, Otc, Hhex, Srgn, Dach1, Apob, Kdm5d, Ipcef1, Ca3, Spata31d1a, Retnlg,
C8b, Ms4a2, Bcdin3d, Oaz2, Hba-x

Study: GSE35592
